Organism: Homo sapiens
Source: Enrichr library LINCS L1000 Chem Pert
Set type: genes differentially expressed after treatment with a drug or compound
Resource: https://clue.io/

Up-regulated or higher (16):
MTMR7, ACAA2, ARL6IP4, KDM4B, IL15, TSPAN3, DKK3, CEP104, FSD1, ALDH18A1, TM9SF3, OGFOD2, CDKN2A, MAP2K2, MEIS3P1, CA5BP1

Down-regulated or lower (6):
ADAM23, AP3D1, CREBBP, FEZ2, HCG4B, OR10J1

Gene list: CPC015 MCF7 24H-tadalafil-10.0
